# Chloroform-600 mg/kg in Corn Oil-Rat-Liver-1d

Organism: Rattus norvegicus
Source: Enrichr library DrugMatrix
Set type: genes differentially expressed in rat or human cells and tissues after a compound
Resource: https://ntp.niehs.nih.gov/drugmatrix/

Up-regulated or higher (300):
Acta2, Afg3l2, Akap17a, Akr1a1, Akr1b15, Akr7a3, Amigo3, Anxa5, Apoe, Arf4, Arfgap3, Arl2bp, Atf3, Atg101, Atp2b1, Atp5f1d, Bag3, Btf3, Btg2, Bzw1, C1qbp, C2, Canx, Cavin3, Ccdc47,
Ccdc86, Ccl2, Ccl6, Ccng1, Cd14, Cd63, Cd74, Cdc50a, Cdh1, Cdh17, Cdipt, Cdv3l1, Cfl1, Chordc1, Cib1, Clu, Cnppd1, Copa, Creld2, Cstb, Ctsl, Cxcl1, Cxcl10, Ddi2, Ddx21,
Ddx24, Ddx27, Degs1, Dnaja2, Dnajb9, Dnajc3, Dnpep, Dohh, Dot1l, Dsp, Dusp3, Dynll2, Ece1, Eef1b2, Eef1g, Eef2, Eif2s1, Eif3g, Eif4a1, Eif5, Eif5b-ps1, Enc1, Ephx1, Etf1, Ets2,
Fam98a, Fbl, Fetub, Fkbp11, Fkbp1a, Fth1, G0s2, Gadd45a, Gar1, Gars1, Gbe1, Gc, Gclc, Gclm, Gem, Gnb1, Gpnmb, Gspt1, Gstm1, Gstp1, Gtpbp2, Guk1, Hbs1l, Hmga2, Hmgn1,
Hmox1, Hnrnpk, Hp, Hprt1, Hspa5, Hspa8, Hspb8, Hspe1, Ibsp, Ifrd1, Immt, Ipo4, Irf7, Isg20l1, Itpa, Kcna2, Klf6, Kmt5a, Larp4b, Lcn2, Ldha, Ldhal1, Lgals3, Lman1, Lmbrd1,
Lurap1l, Lyz2, Manba, Manf, Map2k1, Mgmt, Mogs, Mrfap1, Mrpl17, Mrps18b, Mrps35, Mrto4, Myh9, Nap1l1, Ndufa5, Nifk, Ninj1, Nme2, Nob1, Nomo1, Nop53, Nop58, Nploc4, Npm1, Nqo1,
Nsun2, Nupr1, Oas1k, Orm1, Osgin1, P4hb, Pacc1, Parp16, Pcbp1, Pdia3, Pecr, Pelo, Pgam1, Phb2, Phlda3, Plac8, Plpp2, Pnpla2, Popdc2, Ppa1, Ppp1r3c, Ppp2ca, Ppp2cb, Prps1, Psma4,
Psma5, Psma6, Psmb3, Psmc1, Psmc2, Psmc4, Psmd2, Psmd3, Psmd4, Psmd6, Psme2, Ptgr1, Ptpn11, Pts, Pum3, Rab11a, Rab11fip5, Rab5if, Rab6a, Rack1, Rad23b, Ran, Rbis, Rbm8a, Rexo2,
RGD1561181, RGD1563521, Rnf10, Rnps1, Rpl10, Rpl10a, Rpl12, Rpl23, Rpl39, Rpl6, Rps10, Rps15, Rps19, Rps20, Rps3a, Rps6, Rps8, Rpsa, Rraga, Rrbp1, Rsad2, Rsl1d1, RT1-Da, S100a16, S100a4,
Sars1, Sdcbp, Sec11a, Sec22b, Sec23b, Serp1, Serpina3n, Sert1, Sf3b2, Sft2d2, Shfl, Slc22a1, Slc3a2, Slc40a1, Slc48a1, Smim14, Snw1, Sod2, Spsb1, Sptbn1, Srm, Srxn1, Ssr2, Stat3, Stbd1,
Stk10, Tagln2, Taldo1, Tardbp, Tars1, Tcp1, Tes, Tgif1, Tln1, Tmed2, Tmed9, Tmem176a, Tnfaip1, Tnfrsf12a, Tnfrsf1a, Tprg1l, Tpt1, Trim27, Trim28, Trir, Tubb4b, Txn1, Tyrobp, Uba2, Ube2b,
Ube2g2, Ube2z, Ubl3, Ubqln1, Ugdh, Uso1, Usp14, Usp18, Vdac2, Vdac3, Vmp1, Wbp2, Wdr1, Wdr12, Wdr77, Wdr83os, Wsb2, Ybx3, Yipf5, Ywhah, Zc3h15-ps3, Zeb1, Zfp36l1, Zfp598, Zwint

Down-regulated or lower (300):
Ephx2, Acadvl, Tspan12, Akap4, Lactb2, Otc, Cyp3a18, Acaa2, Insig2, Dpys, Ebp, Scp2, Nipsnap1, Sigmar1, Mal2, Cyp2a2, Aldh6a1, Masp2, Rnase4, Nt5e, Map2k5, Mbl1, Azgp1, Plaat3, Cyp1a2,
Mcee, Msrb1, Glul, Mvd, Tmem256, Cept1, Cpn1, Auh, Dio1, Abcc6, Srd5a1, SULT1C1, Abhd14b, Hao2, Slco1a1, Lamtor1, Sdhb, Cd36, Pon1, Pck1, Nnt, Tmem97, Esd, Cyp7a1, Babam2,
Lrp1, Cyp4f6, Fcgrt, Cideb, Bsg, Acaa1b, Cbs, Ca3, Adtrp, Lipc, HSD3B, RGD1564906, Cyp2e1, Acsl3, Slc27a2, Aldh3a2, Hadh, Mtarc2, Slc19a2, Bckdhb, Hsd17b2, Aadac, Hsd17b6, Slco2b1, Fbxo9,
Gckr, Csad, Fabp7, Uqcrh, Ppp4r3a, Sdc2, Mgst1, Avpr1a, Serpina3c, Lamp2, Acat1, Acadm, Atp5f1a, Slc6a13, Gjb1, Baat, Urod, Mvk, Cyp51, Yipf1, Khk, Slc25a30, Itih4, Asgr1, Atp5mc1,
Mrps5, Decr1, Icam1, Cisd1, Fmo1, Atp5po, Slc25a20, Igfbp3, Atp5pb, Acox1, Fabp1, Tmem14c, Lcat, Ang, Atp5mc2, Retsat, Atp5mf, Itih3, Suclg1, Gstt3, F10, Mrpl15, Rarres2, Nr1h4, Apoa2,
Sult1e1, Ndufb5, Crat, Gamt, Abcb11, Clpx, Pah, Slc10a1, Slc22a7, Ddc, St3gal6, Spp2, Cyp3a23-3a1, Rbp1, Depp1, Hacl1, Sub1, Dhrs3, Pxmp2, Dhtkd1, Sult2a1, C4bpa, Maob, Pmvk, Amacr,
Prdx4, Me1, Kynu, Eci3, Plg, Dpyd, Adi1, Cdo1, Pon2, Cfi, Cmbl, Mpst, Nme3, Hrg, Fads2, Haao, Tm4sf4, Glyatl2, Selenop, Bola1, Plbd1, Pgrmc2, Nrep, Vps51, Cp,
Hacd2, Ctsc, Cyp2f4, Urah, Rab38, Pgap6, Npc2, Upb1, Ehhadh, Acadl, Mat1a, Dcxr, RGD1565157, Cd302, Acss2, Plpp3, Rps11, Rida, Fbp1, Hpn, Ces1c, Fah, Mrps33, Grhpr, Vtn,
Stard10, LOC120101643, Hsd17b10, Etfb, Cela1, Dram2, Vkorc1, Akr1d1, Sccpdh, C1qa, Klkb1, Asgr2, Apoc1, Sar1b, Ndufb11, Cth, Acly, Adh1c, Sparc, Mtch2, Apcs, Cyb5a, Ugt2b15, Prodh2, Hadhb,
Rnls, Tmbim6, Ndufb10, Rcbtb2, Lypla1, Sult1a1, Acsl1, Pccb, Mpc1, Hal, Slc37a4, Tst, Rrp7a, Psmg1, Snrnp25, As3mt, Psmb7, Gnmt, Ei24, Nr1h3, Serpina3m, Rdh11, Fasn, Stmp1, Pbld1,
Msmo1, Akr1c14, G6pc1, Gk, Dnase1l3, Calm2, Alad, Ftcd, Psme1, Crot, Cyp2c22, Nit2, Qprt, Cyp2c6, Iah1, Echdc2, Sc5d, Cox7b, Serpina10, Fads1, Aadat, Asic3, Sdhd, Cyp2c11, Slc22a18,
Mdh2, Nsdhl, Serpind1, Fcna, Selenbp1, Pnp, Gsta2, Echs1, Ndufb8, Sod1, Ndfip1, Sephs2, Idi1, Cxcl12, Ugp2, Bkgd, Gsta3, RGD1565889, Pemt, Tpsb2, Ahcy, Hmgcs1, Lhpp, Cpb2, Mtarc1
